Gene list: suloctidil-5021
Species: Homo sapiens
Database: Harmonizome dataset CMAP Signatures of Differentially Expressed Genes for Small Molecules
Set type: small molecule perturbation
Association: gene-small molecule associations by differential expression of gene following small molecule perturbation
Measurement: gene expression by microarray

Increased expression (100):
ALDH1L1, ALDOB, ANG, ATF3, BHLHE40, CDY1, CGA, CHAC1, CLCN6, CPN2, CUL7, CYP26A1, DDIT3, DDIT4, DNAH17, DNAJB9, DNAJC12, DUSP1, DUSP4, DUSP6, EFNA1, EGR1, EGR2, EGR3, EGR4,
EHBP1L1, ERC1, ETV5, FOS, FOSB, GADD45A, GADD45B, GEM, GJB3, GRPR, H2BC11, H3C2, HBEGF, HERPUD1, HMGCS1, HMOX1, ICAM1, IER2, IFIT1, IFIT2, INHBE, IRF1, IRS2, ISG20, JUN,
KLF2, KLF6, KLHL24, LPIN1, MAFF, MARS1, MCL1, MT1E, MT1F, MT1G, MT1H, MT1HL1, MT1X, MT2A, MTSS2, NFIL3, NR4A1, NR4A2, NR4A3, OASL, OVOL1, PHLDA1, PMAIP1, PPP1R15A, PTPN21,
PVT1, RCAN1, RELB, RGS20, RNASE4, RND1, RNF126P1, SAT1, SEC24D, SEMA3B, SERPINI2, SLC30A1, SLC7A11, SLCO4A1, SOX9, SRCAP, STX5, TEX14, TFDP3, THOC5, TLR2, TNFAIP3, TRIB1, VAC14, WIPI1

Decreased expression (98):
NOC3L, CPAP, ASAP1-IT1, EPN3, SUV39H2, FRMD1, TLN1, LGR4, PGBD5, KDM5C, POLR1F, RPGRIP1L, INO80D, TESK1, DYNC2H1, SCD5, GAN, MINDY1, VGF, NRSN2, EOGT, ID2, ADGRG2, NOTCH1, CCS,
GUSBP3, FCHSD2, RCBTB2, DUSP2, DHX57, ERCC4, MRNIP, ZNF778, TMEM183A, DNAL4, ZNF586, PPP1R3C, SH2D4A, AGPAT3, SLC44A1, PCDHB3, GALNT11, PHC1, TBL1XR1, EFNA3, ZXDC, JMJD4, PACS1, MSX1, PRRG4,
NME5, MUM1, RAB30, RHPN1-AS1, CWF19L1, CNNM4, ARHGEF5, RPAP1, TMEM242, FAM169A, COCH, MAP3K6, OPA3, MINDY3, RIBC2, ZNF696, THNSL1, RALGPS2, N4BP3, OAS3, PAQR3, MBNL3, ZBED1, METTL8, SREK1IP1,
CHMP6, C9orf40, ZNF639, LOC730101, GLS2, APBB3, PADI2, BTBD2, GSTCD, SCML2, SCAI, HS3ST3A1, NDST2, ECHDC3, CCNE2, USP19, USB1, SNORA21, MC1R, SLN, PPAN, RIPPLY3, ZNF692
